Gene list: Expression In VUB01 Vs VUB03 MPCs GSE7177
Species: Mus musculus
Database: Enrichr library HDSigDB Mouse 2021
Study: GSE7177
Set type: gene signatures collected for Huntington's disease research
Resource: https://www.hdinhd.org/

Genes (148):
Uqcrc1, Klc1, Exoc5, Smu1, Med1, Stx2, Impa1, Usp9y, Klhl20, Edf1, Anapc10, Eif1ax, Bmyc, Kdm5c, Wdr90, Srr, Ppp2cb, Ankrd27, Tdp2, Abhd10, Cmc4, Thsd4, Aasdhppt, Stt3a, Dpf2,
Thoc2l, Rp9, Hebp2, Ccdc82, Ddx3x, Crmp1, Zxdb, Mtmr10, Suds3, Magt1, Otud5, Abcd1, Plekhf2, Pag1, Ssr3, Dock11, Itgb1, Cep170, Rps26, Palb2, Kdm5d, Usp9x, Ppp1r2, Mettl4, Iah1,
Nsmce1, Alg10, Rtl8a, Cers6, Gypc, Sec23b, Selenon, Pggt1b, Ubr5, Brd1, Med30, Zfp1, Polr3c, Gne, Ndufb11b, Septin11, Rwdd2b, Reep3, Meg3, Pex13, Pls1, Adipor2, Cox7b, Phospho2, B4galt1,
Ammecr1, Tab3, Ttc32, Ehd2, Fli1, Sash1, Oxct1, Ddx3y, Mfn1, Psph, Zcchc10, Srpk2, Maged1, Qrsl1, Glod4, Ctnna1, Irx2, Ppp1cb, Otud6b, Ubqln2, Rps4x, Pkib, Nap1l5, Hmg20b, Upf3a,
Zbtb8a, Inpp5f, Dus4l, Wls, Arpp19, Gla, Trim58, Tusc1, Zfx, Ids, Pir, Fermt2, Mob4, Tob1, Kmt2c, Naprt, Syne1, Dusp16, Spty2d1, Phip, Bax, Tshz3, Mettl21a, Dnajc15, Mtmr2,
Fxyd5, Xpo7, Nhlrc2, Rbpj, Zfat, Churc1, Bdp1, Rad23b, Mtcp1, Tfcp2, Ormdl1, Gfm1, Styx, Itgb1bp1, Wdr47, Txlng, L1cam, Gspt2, Cggbp1, Wars2, Ppil4, Pja1, Arel1
